# Wild Mark3 Primary Osteoblasts GSE160415 1

Organism: Mus musculus
Source: Enrichr library RNAseq Automatic GEO Signatures Mouse
Set type: genes differentially expressed between conditions of a GEO RNA-seq study

Up-regulated or higher (250):
Cep55, Bbs5, Agpat5, Mrc1, Fam111a, Rabgap1l, Gm42715, Prkar2b, Aspm, Lepr, Hal, Brca2, Naa15, Sucla2, Polr2k, Fbxo48, Sec22a, Ifit1, Papss2, Zfp141, Cfap47, Plk4, Lrrcc1, Gm5148, Cep192,
Gpr75, Atad2, Ei24, Ly75, Polr1has, Peg10, Gm4787, Zfp930, Ccnh, Rpl23a-ps3, Gm45147, E2f5, Filip1l, Nuf2, Ywhaq, Mmp12, Atad5, Cetn3, Asb3, Ccl9, Actr2, Cox5a, Coch, Gm14322, Pla2g4a,
Prps2, Stil, Gm14393, Casp4, Hprt1, Thumpd3, Gm3696, Tjp1, Gm42669, Ugcg, Vwa5a, Ndc80, Cenpi, Lysmd3, Hells, Gm43540, Cd36, Smim30, Fancb, Iigp1, Ero1b, Bltp1, Zfp970, Ckm, Gm13237,
Brcc3, Gm14403, Clec2d, Immp1l, Mtrnr2l7, Gm6829, Nck1, Ccl7, Fgf7, Rras2, Msr1, Prdx1, Gm9531, Pigp, Rnasel, Rpl22l1, Gm11252, Ccne2, Hnrnpa3, Ift56, Gm12961, Dynlt1-ps1, Pde5a, Has2, Gm9159,
Lin9, Tspan2, Eri2, Gm8206, Ice2, Cd302, Nqo2, Ssr3, Psma4, Hmga2, Dnajc19, Gm14295, Prr11, Spc25, Vmn1r58, Pbk, Kif11, Kpna3, Cse1l, Mis18bp1, Xlr, Tiparp, Selplg, Atp7a, Rlig1,
Ddias, Zfp182, Hmmr, Ndufab1, Snrpb2, Enpp1, Kif20b, Ncapg2, Uqcrb, Mad2l1, Sgo1, Ifi203, Wrn, Gm4849, Ripk2, Ikzf2, Tpt1, Zfp763, Cox20, Ncapg, ADSS, Adrm1b, Elmod2, Rgs5, Gm9493,
Fkbp3, Sgcd, Zfp968, Pbdc1, Zc2hc1a, Gm29666, Cenpe, Cep83, Cpap, Bche, Mastl, Esco2, Knl1, Fignl1, Setdb2, Zc4h2, Psmc6, Mis12, Nebl, Cfap418, Cfl2, Medag, Ola1, Slfn9, Gm6649,
Zfp973, Hacd1, Bub1, Tgm3, Pcdh20, Lrrn3, Kmo, Serpinb8, Dhfr, Ncoa7, Tgfbr1, Or2y7, 2610524H06Rik, Rpl38-ps2, Trpm6, Sarnp, Mdm4-ps, C1d, Top2a, Pls3, Gm10705, Gm14421, Gm6710, Mfap3l, Rcn2,
Gm28438, Larp4, Cenpf, Zfp867, Pnpt1, Crb1-ps, Slc5a3, Frg1, Rpl39, Rbis, Naalad2, Tlr13, Ranbp6, Lrch2, Vamp3, Cenpp, Gm14305, Nufip1, Grb14, Rgs4, Mob4, Gm3650, Atp5pf, Smc2, Cnbd2,
Atm, Rad54b, Xrcc4, Cd84, Shcbp1, Tmem45b, Hat1, Rab33b, Smim15, Eloc, Dnajb4, Rab27b, Gpr82, Pdk4, Tstd3, Rfc4, Eif5a2, RP23-145I16.3, Diaph3, Mybl1, Etfa, Paip2, Ift74, Pclaf, Brip1

Down-regulated or lower (249):
1700001K19Rik, Aars2, Abca3, Abcb8, Abcd1, Abi3, Acly, Acta1, Adamts2, Adrm1, Agpat4, Akna, Alad, Aldh18a1, Alkbh4, Ambra1, Ank1, Ankrd23, Anpep, Anxa11, Aplp1, App, Aqp1, Arap1, Arhgdig,
Arpc1a, Dok1, Atg4d, Atg9a, Atn1, B3gat3, B4galnt1, Bet1l, Bmp4, Brpf1, C1qtnf1, C1qtnf6, C4b, C8g, Cabin1, Cables1, Cacna1g, Cadm4, Capn10, Castor1, Cbr2, Ccdc134, Ccdc136, Ccdc8, Cd74,
Cd82, Cdh3, Cdk16, Cdk5rap3, Cercam, Chac1, Clec2l, Clu, Cog1, Col16a1, Col6a1, Col6a2, Col8a2, Colq, Cpxm1, Cpz, Ctc1, D630044L22Rik, Dag1, Dalrd3, Dchs1, Ddit3, Ddx56, Dhcr24, Ecrg4,
Eno1, Eno1b, Ephb4, Ets2, Fam131c, Fam20a, Fbn2, Fbxl7, Fgfr1, Fndc1, Foxs1, G6pc3, Galnt10, Gapdhs, Gatad2a, Gfra2, Glis2, Gm5540, Gm7964, Gnptg, Gpc1, Gpi1, Grhpr, Grwd1, H1f2,
Hdac7, Hid1, Hmcn2, Ift43, Igfbp2, Igfbp4, Igsf3, Il11ra1, Ip6k1, Isoc2a, Itga10, Itga11, Itgb5, Kctd15, Klc4, Klhl30, Lonp1, Ltbr, Macroh2a2, Mafg, Bap1, Map1lc3a, Map3k14, Mark3, Mark4,
Mepce, Mfap4, Mief2, Mmp14, Mmp15, Mrpl23, Mtch1, Mtss2, Myl12b, Myo1c, Naa12, Nacc1, Napa, NAT6, Nat9, Neu1, Nid2, Nkiras2, Nlrx1, Nxph4, Oaf, Os9, P3h3, P4ha2, P4ha3,
Pbxip1, Pcbp3, Pck2, Pcsk6, Pcx, Pcyt2, Pdgfrb, Pelo, Pgam2, Phb2, Phrf1, Pi4k2a, Pisd-ps1, Plod1, Plxnb1, Pmvk, Podn, Pofut2, Pom121, Ppp1r9b, Prr14, Prx, Ptcd1, Pwwp2b, Qtrt1,
Rab3il1, Rasl11b, Rhbdd3, Rnf44, Rpl11, Rpl14, Rpl17-ps10, Rpl28, Rpl28-ps1, Rpl35, Rps6ka2, Rps6kb2, Rps9, Rtl3, Rtl8c, S1pr3, Sart3, Scarb1, Sdk1, Serinc2, Sfrp2, Slc11a2, Slc1a5, Slc22a17, Slc27a3,
Slc2a8, Slc39a3, Slc3a2, Slc66a2, Slc6a9, Slc7a5, Slit3, Smarcd1, Smarcd2, Snx33, Sorcs2, Sox12, Spata2, Spout1, Sptbn2, Sqstm1, Srrd, Stk25, Sulf2, Szt2, Tecr, Tenm4, Tepsin, Tgfb3, Thbs1,
Thbs3, Tle5, Tmem108, Tmem265, Tnfrsf25, Tom1, Traf7, Trib3, Tymp, Ubb-ps, Ubtf, Unc119, Vash1, Vegfa, Vps9d1, Wdr6, Wdr91, Zbtb7c, Zfp319, Zfp532, Zfp967, Zgpat, Zscan25, Zswim8

Study: GSE160415
